Oxaprozin_SNU-423
Homo sapiens, Harmonizome dataset Tahoe Therapeutics Tahoe 100M Perturbation Atlas

Oxaprozin perturbation in SNU-423 cell line (Tahoe Therapeutics)

Set type: drug perturbation
Association: gene-drug perturbation associations by differential expression of gene following drug perturbation
Measurement: gene expression by RNA-seq

Increased expression (100):
- NDRG1 (N-myc downstream regulated 1)
- TRIO (trio Rho guanine nucleotide exchange factor)
- SOD2 (superoxide dismutase 2)
- AKAP12 (A-kinase anchoring protein 12)
- KCNMA1 (potassium calcium-activated channel subfamily M alpha 1)
- PDE10A (phosphodiesterase 10A)
- IGFBP3 (insulin like growth factor binding protein 3)
- GBE1 (1,4-alpha-glucan branching enzyme 1)
- P4HA1 (prolyl 4-hydroxylase subunit alpha 1)
- LRRFIP1 (LRR binding FLII interacting protein 1)
- LDHA (lactate dehydrogenase A)
- PLOD2 (procollagen-lysine,2-oxoglutarate 5-dioxygenase 2)
- COL6A3 (collagen type VI alpha 3 chain)
- FNIP1 (folliculin interacting protein 1)
- NAV2 (neuron navigator 2)
- GRIN2A (glutamate ionotropic receptor NMDA type subunit 2A)
- AGAP1 (ArfGAP with GTPase domain, ankyrin repeat and PH domain 1)
- HDAC9 (histone deacetylase 9)
- PPARD (peroxisome proliferator activated receptor delta)
- RND3 (Rho family GTPase 3)
- IQCJ-SCHIP1 (IQCJ-SCHIP1 readthrough)
- VEGFA (vascular endothelial growth factor A)
- TANC2 (tetratricopeptide repeat, ankyrin repeat and coiled-coil containing 2)
- PLIN2 (perilipin 2)
- ADM (adrenomedullin)
- FLNB (filamin B)
- SDK1 (sidekick cell adhesion molecule 1)
- MYOF (myoferlin)
- CD44 (CD44 molecule (IN blood group))
- ABCA1 (ATP binding cassette subfamily A member 1)
- LOXL2 (lysyl oxidase like 2)
- NGLY1 (N-glycanase 1)
- MMP12 (matrix metallopeptidase 12)
- ERRFI1 (ERBB receptor feedback inhibitor 1)
- CDK19 (cyclin dependent kinase 19)
- PGK1 (phosphoglycerate kinase 1)
- ZFP36L1 (ZFP36 like 1 zinc finger CCCH-type)
- FRMPD4 (FERM and PDZ domain containing 4)
- VIM (vimentin)
- FMNL2 (formin like 2)
- RBPJ (recombination signal binding protein for immunoglobulin kappa J region)
- IGFN1 (immunoglobulin like and fibronectin type III domain containing 1)
- MACF1 (microtubule actin crosslinking factor 1)
- HLA-A (major histocompatibility complex, class I, A)
- AFF4 (ALF transcription elongation factor 4)
- BACE2 (beta-secretase 2)
- STC1 (stanniocalcin 1)
- P4HB (prolyl 4-hydroxylase subunit beta)
- ARFGEF3 (ARFGEF family member 3)
- NPEPPS (aminopeptidase puromycin sensitive)
- ATXN1 (ataxin 1)
- BNIP3 (BCL2 interacting protein 3)
- DIAPH2 (diaphanous related formin 2)
- MXI1 (MAX interactor 1, dimerization protein)
- CDCP1 (CUB domain containing protein 1)
- ATP13A3 (ATPase 13A3)
- RAI14 (retinoic acid induced 14)
- TOP2A (DNA topoisomerase II alpha)
- ZMIZ1 (zinc finger MIZ-type containing 1)
- USP37 (ubiquitin specific peptidase 37)
- FNDC3B (fibronectin type III domain containing 3B)
- APLP2 (amyloid beta precursor like protein 2)
- BTG1 (BTG anti-proliferation factor 1)
- HERC4 (HECT and RLD domain containing E3 ubiquitin protein ligase 4)
- PCBP3 (poly(rC) binding protein 3)
- AKT3 (AKT serine/threonine kinase 3)
- ZHX2 (zinc fingers and homeoboxes 2)
- ETS1 (ETS proto-oncogene 1, transcription factor)
- HIVEP2 (HIVEP zinc finger 2)
- GAPDH (glyceraldehyde-3-phosphate dehydrogenase)
- SQSTM1 (sequestosome 1)
- PHLDA1 (pleckstrin homology like domain family A member 1)
- SFTPA2 (surfactant protein A2)
- COL8A1 (collagen type VIII alpha 1 chain)
- CDH13 (cadherin 13)
- CEP250 (centrosomal protein 250)
- CTNNA1 (catenin alpha 1)
- ZCCHC7 (zinc finger CCHC-type containing 7)
- SUPT3H (SPT3 homolog, SAGA and STAGA complex component)
- DLG1 (discs large MAGUK scaffold protein 1)
- DST (dystonin)
- ASAP1 (ArfGAP with SH3 domain, ankyrin repeat and PH domain 1)
- RUNX1 (RUNX family transcription factor 1)
- MSN (moesin)
- AFDN (afadin, adherens junction formation factor)
- UBE2E2 (ubiquitin conjugating enzyme E2 E2)
- ARHGEF3 (Rho guanine nucleotide exchange factor 3)
- HMGA2 (high mobility group AT-hook 2)
- FTH1 (ferritin heavy chain 1)
- FAM219A (family with sequence similarity 219 member A)
- ESYT2 (extended synaptotagmin 2)
- TNS3 (tensin 3)
- LOX (lysyl oxidase)
- EPAS1 (endothelial PAS domain protein 1)
- VMP1 (vacuole membrane protein 1)
- ZSWIM6 (zinc finger SWIM-type containing 6)
- FOXO3 (forkhead box O3)
- HUWE1 (HECT, UBA and WWE domain containing E3 ubiquitin protein ligase 1)
- TRPM7 (transient receptor potential cation channel subfamily M member 7)
- STC2 (stanniocalcin 2)

Decreased expression (100):
- DCBLD2 (discoidin, CUB and LCCL domain containing 2)
- RPS24 (ribosomal protein S24)
- BICC1 (BicC family RNA binding protein 1)
- TMSB10 (thymosin beta 10)
- FTL (ferritin light chain)
- MT2A (metallothionein 2A)
- TPT1 (tumor protein, translationally-controlled 1)
- RPS6 (ribosomal protein S6)
- IER3 (immediate early response 3)
- RPL35A (ribosomal protein L35a)
- RPLP2 (ribosomal protein lateral stalk subunit P2)
- PTMA (prothymosin alpha)
- RPL9 (ribosomal protein L9)
- RPL36 (ribosomal protein L36)
- RPL32 (ribosomal protein L32)
- HIF1A (hypoxia inducible factor 1 subunit alpha)
- HSPA5 (heat shock protein family A (Hsp70) member 5)
- NAMPT (nicotinamide phosphoribosyltransferase)
- WTAP (WT1 associated protein)
- RPL23 (ribosomal protein L23)
- THBS1 (thrombospondin 1)
- EXT1 (exostosin glycosyltransferase 1)
- RPL34 (ribosomal protein L34)
- ZFAND3 (zinc finger AN1-type containing 3)
- RPS3 (ribosomal protein S3)
- NUCKS1 (nuclear casein kinase and cyclin dependent kinase substrate 1)
- RPS8 (ribosomal protein S8)
- RPS19 (ribosomal protein S19)
- HMGB1 (high mobility group box 1)
- RPL12 (ribosomal protein L12)
- NAP1L1 (nucleosome assembly protein 1 like 1)
- RPL19 (ribosomal protein L19)
- POTEF (POTE ankyrin domain family member F)
- ACTG1 (actin gamma 1)
- SRGN (serglycin)
- KLF6 (KLF transcription factor 6)
- PARP14 (poly(ADP-ribose) polymerase family member 14)
- RRBP1 (ribosome binding protein 1)
- RPL36A (ribosomal protein L36a)
- RPLP0 (ribosomal protein lateral stalk subunit P0)
- HLA-B (major histocompatibility complex, class I, B)
- RPS4X (ribosomal protein S4 X-linked)
- YWHAB (tyrosine 3-monooxygenase/tryptophan 5-monooxygenase activation protein beta)
- GNAS (GNAS complex locus)
- UQCRB (ubiquinol-cytochrome c reductase binding protein)
- FN1 (fibronectin 1)
- SYAP1 (synapse associated protein 1)
- HSP90AA1 (heat shock protein 90 alpha family class A member 1)
- PRKDC (protein kinase, DNA-activated, catalytic subunit)
- RPL37A (ribosomal protein L37a)
- FUT8 (fucosyltransferase 8)
- RPL26 (ribosomal protein L26)
- AHNAK (AHNAK nucleoprotein)
- RPL17-C18orf32 (RPL17-C18orf32 readthrough)
- RBM39 (RNA binding motif protein 39)
- FLNA (filamin A)
- RPS21 (ribosomal protein S21)
- EPB41L2 (erythrocyte membrane protein band 4.1 like 2)
- NEK7 (NIMA related kinase 7)
- GLIS3 (GLIS family zinc finger 3)
- TUBB (tubulin beta class I)
- TMEM123 (transmembrane protein 123)
- SF3B2 (splicing factor 3b subunit 2)
- COL1A1 (collagen type I alpha 1 chain)
- RPS27A (ribosomal protein S27a)
- RPL7 (ribosomal protein L7)
- UBB (ubiquitin B)
- ICAM1 (intercellular adhesion molecule 1)
- RPLP1 (ribosomal protein lateral stalk subunit P1)
- MARCKS (myristoylated alanine rich protein kinase C substrate)
- KDM3A (lysine demethylase 3A)
- RPL38 (ribosomal protein L38)
- PERP (p53 apoptosis effector related to PMP22)
- ARPC2 (actin related protein 2/3 complex subunit 2)
- MARCHF6 (membrane associated ring-CH-type finger 6)
- KLHL5 (kelch like family member 5)
- ANKRD1 (ankyrin repeat domain 1)
- DEK (DEK proto-oncogene)
- RPL13A (ribosomal protein L13a)
- HNRNPH1 (heterogeneous nuclear ribonucleoprotein H1)
- RPS25 (ribosomal protein S25)
- CCNL1 (cyclin L1)
- TAX1BP1 (Tax1 binding protein 1)
- CALR (calreticulin)
- VDAC1 (voltage dependent anion channel 1)
- YBX3 (Y-box binding protein 3)
- QKI (QKI, KH domain containing RNA binding)
- RPL11 (ribosomal protein L11)
- RPL35 (ribosomal protein L35)
- TFG (trafficking from ER to golgi regulator)
- RPS14 (ribosomal protein S14)
- DDX5 (DEAD-box helicase 5)
- KYNU (kynureninase)
- CLIC4 (CLIC family member 4)
- ELF2 (E74 like ETS transcription factor 2)
- JAK2 (Janus kinase 2)
- ALCAM (activated leukocyte cell adhesion molecule)
- HMGB2 (high mobility group box 2)
- HNRNPA1 (heterogeneous nuclear ribonucleoprotein A1)
- RPS23 (ribosomal protein S23)
